Perturbed factor: NR2F2 (DataSet_01_177)
Organism: Homo sapiens
Source: KnockTF
Method: differential expression after knockdown or knockout of a transcription factor or cofactor; direction is not given

Most changed genes, in the source's order (500):
NR2F2, NEK2, STING1, ANKRD29, DHRS3, ANGPT2, AXIN1, KRT7, CNN1, TNFRSF12A, AGA, SERPINA5, TERC, SPARC, TLNRD1, TMEFF2, AMMECR1, NDUFB6, ECH1, PTPRB, RBKS, OXTR, KCNJ2, EFEMP1, SOX15,
MATN2, BMP6, GGT5, CAMK1G, ACOX2, PAPPA, UBE2G1, ENC1, TXLNA, RHOB, RAI14, KRTAP4-7, ZBTB20, WFS1, TNFRSF14, NGFR, PTGS1, LLGL1, CYP4V2, ZP1, PHACTR2, UPP1, DCUN1D3, TRAFD1, PGM2L1,
FAM43A, VGLL4, SEMA3A, KIF3B, SLIT3, SGPL1, ARMC1, CTDSP2, GLT8D2, KRTAP2-1, TRIB2, ITGA2, CCNE2, DNAAF5, PHLDB2, ENTPD3, SLC2A3, COLGALT2, NAP1L1, EXT1, P3H2, FAM3C, TRIB1, CHFR, WNT5B,
DPYD, PODXL, RPS6KB1, EIF2S1, HBQ1, ADGRF5, PDLIM3, TRIM55, GBP2, VCAM1, CHPF, UROS, IFI27, INPP4B, HNRNPA0, TBC1D8, CAPN5, KIAA0513, SERPINB2, SYT11, COL6A1, SHROOM2, DOCK2, CTXN1, PEAR1,
BCAT2, SH3BP5L, SERPINA3, TEAD2, ATP6V1E2, DAB2, BMPR2, HMGB3, EVI5L, KRT15, IL1A, AFF3, GFPT2, ANKDD1A, TRIM25, ARID5B, HES1, PLAT, ARHGAP19, SGSH, CXCL2, ESM1, SLC1A3, KBTBD8, SEMA7A,
TUFT1, ST8SIA1, AGO2, NDUFA7, ORAI3, MAN2A1, SOX9, ATP2A2, LAMA4, LAMA3, DISP2, OGFRL1, ELK3, PSKH1, TGFBI, CD63, ISG20, CTHRC1, STC1, XDH, BAK1, TRIM8, SNAP25, SRGAP1, LOX,
GBA1, SOBP, CACNA2D4, RAB22A, COL5A2, SPCS3, ITGA5, ATOSB, DENND6B, TBL1XR1, ABI3BP, EFNB2, MAPK13, EPHA4, MMP1, MGST2, KLHL42, TBC1D9, LIN7C, NUDT17, MPP4, ZNF827, HMGB2, STAT3, BICD2,
APBA2, RAB40B, IL7R, TPM1, ARHGAP23, TIMP3, PLPP3, URM1, CTSB, PLK2, MVP, SDCCAG8, CDKN2B, NECTIN3, COL5A1, TM4SF18, FBXO32, ADGRG1, PYM1, KCTD10, DKK2, ENTPD7, HBBP1, PDGFRL, DDIT4,
BRSK1, PTX3, TRPM2, ARHGEF6, CUBN, VGLL3, EVI2B, RECK, DUSP5, IL12A, CPNE4, CAP2, OXSR1, APLP2, IGFBP7, SLFN5, CHRNA1, SHISA2, FTSJ3, SLC25A32, PTBP3, DPYSL2, FOXF2, P2RX5, NR2F1,
FSTL1, TSPAN15, OR5H14, LYL1, THBS1, SLC25A1, PLCL2, TSC22D3, TM7SF2, CUL5, HBE1, SERPIND1, DPY19L1, TNC, RAB8B, SPIRE2, CLEC2B, PCDH20, PLEKHG4, PARP4, EGR1, ANKRD46, B3GNT6, MRPL21, CHKB,
POU2F1, ZHX2, IL4R, SNX12, SOX13, PCOLCE, PHLDA3, NIBAN1, RAB26, GRAMD2B, SDC4, COL16A1, NECAP1, KANK2, CTNNBIP1, SERPINB1, EVI2A, TCEA3, PTMA, ADI1, SH3D19, TMEM71, ZFP36L1, SNORD16, UBE2J1,
ITGA6, LOC143666, LATS2, PPHLN1, MAP3K1, SLC6A15, PGF, TUBGCP2, FCGRT, NRIP1, BCL2L1, LETM2, CLUH, NHLRC3, HTRA1, LPXN, KLF15, ARSA, RGL1, TM7SF3, LMLN, THUMPD1, CFLAR, TTYH3, GPRIN1,
GLS, CEMIP, PODXL2, FLNB, CD9, HOXA5, PSMB2, TENT5A, LXN, LUZP1, RNF44, ITGB1BP1, CAPN11, SORT1, NUDCD1, ADA, KRT81, TMEM41A, RERE, TBC1D2B, PIK3CG, KIF5C, PCTP, NRBP2, SOCS1,
WEE1, GULP1, NT5E, XPNPEP2, STAT6, SCG2, MCC, PRSS2, CTSZ, CA9, MAPK6, HMGB1, GNA11, NDRG1, ITGA3, COL6A2, MBNL1, JADE2, PTPRF, ISCA2, APP, SLC26A2, ARL2BP, KLF6, CHMP6,
GOLGA1, NOLC1, IPO13, PLAAT4, NGRN, EPAS1, IL13RA1, SARM1, TSPAN10, BAMBI, SAMD9, B3GALT6, DOP1B, SYNJ2, MATCAP2, FASTKD5, MMP14, PES1, FBL, SLC27A4, SPTBN2, CTSC, ZFAND2A, ALDH2, IFNAR1,
HOXB5, SPATA20, MYPN, GLIPR1, SNCAIP, GSTO2, CAMK2B, ARID3A, NLK, PIK3R2, SNORD36A, DVL3, PTPN22, IRS1, STXBP1, PPP1R18, LAYN, PHYHD1, SASH1, VEZF1, STAMBPL1, NKX6-1, IFI35, DUSP23, PTGES3,
NUCB1, TNFAIP2, RPL28, MANSC1, CPVL, RETREG3, VPS36, ZNF185, WDR19, CDC50A, RHOBTB3, SIX6, PPM1E, CDH5, IRF9, AXIN2, EREG, MTPN, RHOJ, GALNT6, SERBP1, RARRES1, REEP2, TPST1, CCDC85B,
HSPA2, EYA3, DAG1, IRAK4, CITED4, ABCA1, DIP2B, KRTAP5-3, POLR2L, VAT1, TMEM131, LPP, GPNMB, NUTF2, MAST4, IDH1, PDCD1LG2, APOBEC3C, MGAT4B, TXK, CCNA1, PLCE1, BLK, HDAC4, SLC27A5,
RNF170, BACE1, TFPI2, SERPINE2, NMU, BTRC, RGS17, COL4A5, CREB5, PTGFRN, NAV3, SRPX2, ECHDC2, RP1L1, SERINC2, C1GALT1C1, CA13, MRPL19, TBXAS1, PHKB, SLC7A5, SPRY1, SRC, PTN, BPHL,
FSTL3, MED19, MED20, MXD3, LPCAT1, ASCC1, EPB41L5, TMEM43, NEU1, SBSN, LOC389791, LOC388692, ALDH1A3, NOX4, SLC25A15, HSD3B7, VPS25, DHCR24, SQOR, NEDD4L, HPSE, MARCKSL1, PANK1, SRGN, ZSCAN26
